Organism: Homo sapiens
Source: Enrichr library RNAseq Automatic GEO Signatures Human
Set type: genes differentially expressed between conditions of a GEO RNA-seq study

Up-regulated or higher (250):
ANPEP, SEMA4A, PPA1, N4BP2L1, TXK, RPS18, TUBBP10, ANXA1, AC004057.1, RPL6, TRIM38, SP6, IBTK, ANKRD20A1, NPIPB4, TMED6, CDRT4, GTF3C6, POLR1F, BCL2L11, BZW2, KCNG3, CLEC7A, TNK1, ERI1,
CR1, C17orf58, RP11-876N24.1, ETV3, ARHGAP31, FKBP5, DLC1, ENPP2, B3GNT7, AGAP12P, ASB18, IRF8, SNRPG, TCHH, AL513523.2, THBS3, AC004076.7, TUBA1A, RNF181, CR2, RPL5, AQP3, LRRFIP2, ARHGAP26, ARG2,
RBPJ, EPOP, TAF13, SHANK3, EEF1B2, TPK1, ADCY5, FAM231D, BCL6, TRAFD1, GBP1, CKMT1A, MKKS, ZNF365, FAM20A, PHEX, VMP1, ZNF146, ANKRD29, PARP14, PAPSS2, AHR, SMIM2, CCL8, SUMO1,
CHUK, BAZ1A, SMG1P2, NAIP, TP53BP2, DSC2, CD40, DAPP1, TGFBI, BMAL2, AMOT, CDK3, PALLD, EHF, CREBL2, TICAM2, ALDH1A2, ADPRM, GBP2, RP11-305M3.2, RPS6, TINCR, MTHFD1, AC010492.2, GLIPR2,
MREG, DNAJC25-GNG10, SH3BP4, SCMH1, ZNF654, RP1-152L7.5, PLGLB1, CMSS1, DDX18, RBMS1, RPS27A, ZNF189, CRX, TTC41P, HSD11B1, RGL1, NIFK, QTMAN, ZNF214, HK1, ZNF559-ZNF177, RPL22L1, BRIX1, FOSL2, SNX18P1Y,
DPYD, NUDT4, ZNF267, CD274, HNRNPA1, ITGA7, MTHFD1L, MBTD1, MCOLN2, ARID5B, PPIAL4G, SCYL2, SKA2, RPSA, ATAD2B, PIK3R6, GNG10, KY, EPS15, COMMD8, KRABD5, SETBP1, AL513523.1, TRIM69, MUC1,
BBS1, RPS3, GTF2A2, DENND5A, RIN2, ZNF136, ZNF486, UBL3, HRH2, MPHOSPH10, DEK, SLX4IP, PTGES3L-AARSD1, NPC1, CTPS1, EIF1B, OVOS2P, HIVEP2, CHCHD7, NDP, RUFY3, LIMA1, PARP12, LDHAP2, UBE2W,
GGCT, ETV6, JADE3, SAV1, RP11-250H24.2, RUNX1, RP11-49K24.6, C2, CBX6, BIRC3, RP11-1305N21.3, IL18R1, PTP4A1, GNAQ, RPL3P4, EIF2S2P4, TFEC, TOMM6, TIAM1, MGAT4C, ARRDC4, RP11-701H24.9, CFB, RNF19B, ST6GAL1,
ZFTA, MOB3B, TIPE2, UGP2, COX16, MCL1, MRC1, CYLD, RP11-497H16.7, TRAM2, UBE2J1, ODF2, GXYLT1P3, TOMM22, AK8, CHI3L2, FBXW12, RNF144B, N4BP1, SLAMF1, AC008522.1, HSPE1, LAP3, ZNF37A, BACH1,
NUB1, SLA, PPP1R3B, CYP27B1, ZXDB, NIBAN1, SMAD7, AEBP2, TJP2, RP11-819M15.2, APBB1IP, LY75, KBTBD8, SMG1P1, NOP58, PTGER2, FLVCR2, PICALM, UBE2F, ZNF511-PRAP1, GK, TBL1XR1, ADA, SINHCAF, AKAP7

Down-regulated or lower (250):
ABCB9, AC093162.5, ACKR4, ACP2, ADCY7, ADGRG6, ADRA2B, AGPAT2, AGTRAP, AKIP1, ALG12, ALOX5AP, AMDHD1, ANKLE1, AP1M2, APOC1P1, APOE, ARHGAP22, ARMCX2, ASB2, ASPDH, ASTL, ATP6V0C, B3GNT8, B4GALNT3,
BOLA1, C19orf38, C1orf167, C5AR2, C7orf25, CA11, CALM3, CAMK2B, CCDC9B, CD101, CD37, CDHR4, CES1, CFD, CH507-9B2.1, CHGB, CHRD, CHST13, CLCF1, CLEC12A, CLN6, CNPY3, COL8A2, CPB2, CREB3L2,
CRELD1, CSF3R, CTA-246H3.11, CTD-3074O7.11, CTSD, CUTA, CXCR5, DAG1, DAGLB, DBN1, DBP, DCN, DDRGK1, DENND2B, DHRS1, DISP2, DRD2, DUS2, DYNLT2B, FAM234A, FBXL16, FCGRT, FCN1, FFAR2, FFAR4,
FOXO4, GALNTL6, GCHFR, GCNT2, GDF15, GHDC, GNPTG, GOLGA7B, GPR176, GPR88, GRIK2, HAP1, HGF, HHIPL1, HSPE1-MOB4, ICAM3, ICAM4, IFI27L1, IGF1R, IGFN1, IL18BP, ITGA3, ITGA9, ITGAL, ITPRIP,
KANK2, KCNC4, KCNF1, KCNMB1, KDR, KLHDC8B, KRT17P1, LAT2, LFNG, LGALS9C, LGALSL, LGI2, LOXHD1, LRFN1, LRP5, LRRC25, LRRC3, MACROD1, MALSU1, MAN1B1, MANSC1, MCM10, MFGE8, MFSD2A, MPP4,
MRGPRF, MYADM, NAA16, NALCN, NANOG, NFAM1, NPHP3-ACAD11, NRM, OAF, OLFM1, OLIG1, OR4A14P, P2RX1, P2RX4, P2RY2, P4HA3, PAQR4, PATE4, PCDH12, PCDHGC3, PEDS1-UBE2V1, PIGZ, PILRA, PINK1, PISD,
PLGLB2, PMS2P7, PNMA8B, POMT1, PROC, PRR5, PRXL2A, PSCA, PSMC3IP, PTGDS, PTK2B, RAB36, RAB3A, RABAC1, RASGEF1A, RASL11A, RASL11B, RBMS3, RCE1, REEP4, RET, RGS20, RHOBTB2, RND2, RNF39,
RP1-317E23.6, RP11-15K19.2, RP11-176H8.1, RP11-432B6.3, RP11-468E2.1, RP11-574F21.3, RP5-1021I20.4, RPH3A, RPL23AP24, RYR1, SAPCD1, SDC3, SEC14L4, SH2D3C, SHMT1, SIRPD, SLC1A7, SLC22A15, SLC27A1, SLC27A4, SLC29A2, SLC2A8, SLC30A2, SLC30A3, SLC35C1,
SLC35E4, SLC38A12, SLC44A2, SLC45A3, SLC48A1, SLC66A1, SLC9A1, SLC9A7P1, SMIM11, SMPDL3A, SNAI1, SNX24, SNX29P1, SOWAHD, SPECC1L-ADORA2A, SPIRE2, SPON1, SPTBN1, SPTBN2, SYNGR1, SYT11, SYT12, TAMALIN, TDRD6, TEX264,
THEM6, TMEM114, TMEM151A, TMEM184B, TMEM191B, TMEM44, TMEM63A, TNFSF8, TNS1, TOP1MT, TPCN2, TPRA1, TSPAN10, TVP23C-CDRT4, UBIAD1, UCHL1, VIT, VSIG4, WFDC1, WIPF3, WNT9A, XXBAC-BPG181M17.5, YIPF2, ZCCHC24, ZNF706

Gene set: Augments Il-4-Induced Stat6 Batf GSE123603 1
Study: GSE123603
